Organism: Mus musculus
Source: Enrichr library HDSigDB Mouse 2021
Set type: gene signatures collected for Huntington's disease research
Resource: https://www.hdinhd.org/

Genes (559):
Dusp23 E4f1 Emilin2 Cdc42ep4 Ap2s1 Mertk Lrch4 Dcxr Plekho1 Daglb Nlrp3 Hagh Olfm1 Emp1 Hs3st2 Slc23a2 Tmem138 Dab2 Map3k6 Marco Stab1 Wnt10b Tlr5 Tpcn1 Eepd1
Ogfrl1 Ripk3 Fig4 Gm2a Vav2 Pkd2l1 Fcgrt Slc27a3 Top3b Rbp7 Ttyh2 Prkcd Adck5 Hcst Gabbr1 Tmem80 Ankhd1 Tpm2 Col6a2 Cd300a Cstf3 Mgll Nfkbid Rcn3 Timp2
Tspan32 Slc25a34 Snx8 Cdk5rap3 Fam50a Entpd1 Eif5a Rab24 Atox1 Slc25a19 Iffo1 Ttc21a Tubgcp6 Accs Pld3 Tnfrsf1b Slc7a8 Rab4b Cmip Niban2 Ppm1m Pla2g4b Wdr81 Tmem71 Arid3a
Slc43a2 Agap3 Tmem219 Pnma3 Gpnmb M1ap Fzd9 Nudt16 Ccdc9b Glmp Dok2 Dedd2 Trerf1 Mrpl43 Gpx1 Jup Osgin1 Dgcr6 Atg7 Cbr3 Sfxn3 Atp6v0a1 Ceacam2 Dpep2 Ctnna1
Plxdc1 Rnf130 Myo9b Mpp1 Ddrgk1 Tysnd1 Cd9 Cideb Slx4 Slc8b1 Cox19 Rassf7 Slc12a9 Aldh3b1 Pnkd Naprt Epn1 Strada Macroh2a2 Zbtb46 Atp6v0d1 Cstb Rnf123 Cinp Arhgap27
Sigirr Spsb3 Ccs Sft2d3 Pced1a Evi5l Eml3 Camk1 Nsg1 Cuedc1 Lilra5 Rassf4 Gstm4 Bmp2k Frs3 Fes Tmem141 Hspa1l Cd14 Rnase6 Cygb Adamtsl4 Metrnl Vat1 Tmem51
Irf2bp2 Scnn1a Dpp7 Pttg1ip Arpc4 Adhfe1 Sgsh Armcx4 Cd33 Prlr Arfgap2 Capg Lpar6 Clip2 Tmem143 Zbtb48 Bag6 Ada Aamdc Shb Nrep Avpi1 Tyrobp Oplah Lamc3
Sipa1l2 Ier5l Plod1 Atg16l2 Dennd1c Sharpin Vamp1 Tsc22d3 Ephb2 Duoxa1 Tmem234 Osbpl7 Arrb1 Tpd52l2 Shfl Creg1 Slc29a3 Rnpep Slc27a1 Tspan4 Clec3b Adora3 Abtb1 Klhdc3 Irf5
Ehd4 Csf1r Aspscr1 Dagla Nisch Rnf125 Dhrs9 Slc11a1 Impdh1 Lgals3 Capn3 Ocel1 Piwil2 Myo1f Cystm1 Cpsf1 Arhgap33 Krt72 Tmem115 Slc11a2 Pacs2 Slc26a11 Tcirg1 Gnrh1 Renbp
Slc67a1 Il10 Abhd12 Arhgef11 Ptpro Stmn3 Ptrh1 Def8 Tmc8 P3h1 Spns1 Snx24 Atp6v0b Tspo Ptpn23 Id3 Ctsl Cfap46 Tpra1 Paqr4 C5ar1 Rasal1 Ucp2 Tmem175 Dnajb12
Hk3 Slc33a2 Pfkfb4 Itsn1 Cnn2 Timm17b Galk1 Abcc3 Hmgcl Mcoln1 Nat8f6 Marchf2 Celf6 Tfpt Fuca1 Tcn2 Rab31 Arhgap4 Vps28 B3gnt8 Usf1 Amt Nrp1 Parvg Dpm3
Tmem86a Abcc5 Cldn15 Ncf4 Nsun5 Tubg2 Gnpda1 Rhog Tnfrsf21 Rras Trim47 Tubb3 Gpbar1 Map3k3 Rusf1 Phykpl Mgat1 Trip6 Dpep3 Cyth4 Trem2 Cyria G6pc3 Sh3tc1 Arhgap10
Bscl2 Gpr162 Pi4k2a Gstm2 Tmem205 Itga5 Triobp Nadsyn1 Pyroxd2 Trmt1 Med25 Slc36a1 Asgr2 Ctsd Tyk2 Nrbp2 Lgmn Ano10 Stard8 Tnfrsf1a Gaa Drc2 Eif2ak1 Ypel4 Tbc1d2
Hmox1 Sipa1 Tut1 Nod2 Fgr Bricd5 Aplp2 Uba7 Dhdh Ltk Sdsl Ssc4d Lyl1 Ctsa Plcb2 Rnf166 Tnfsf13 Mlph Chst7 Crtap Mettl27 Ppp1r35 Slc35f6 Grn Ptk6
Rab3il1 Man2c1 Lamtor4 Osbpl1a Gsdma2 Lmna Apbb3 Arhgap30 Scamp2 Kat2a Map4k1 Apobr Krt73 Ifi30 Adap2 Tpcn2 Edem2 Cysltr1 Colec12 Id2 Rtn4r Nrros Calml4 Slc47a1 Crat
Tmem268 Hsd17b14 Cd300c Man1b1 Cacna2d3 Rapgef1 Pcyt2 Comt Atp6v1d Ces4a Tmem255b Asah1 Myo18a Ntn5 Atp6ap1 Hgs Pomt1 Timp1 Sorbs3 Fam193b Msr1 Vkorc1 Bri3 Axl Plekho2
Nupr1 Pigq Snapc2 Ssh3 Fzd2 Camkk2 Zmiz1 Zdhhc7 Gbgt1 Faap100 Clmn Jaml Alyreffm7 Tmem120a Card9 Atp6v0c Pstpip1 Alg13 Cabin1 Pidd1 Rdh5 Ddah2 Abhd8 Efemp2 Mapk13
Loxl3 Zyx Cog1 Npl Olig1 Ypel3 Pnpla7 Alg3 Ppfibp2 Kmt5c Scnm1 Eef1akmt3 Cfp Abhd16a Ccdc106 Gpr35 Scarb1 Fads3 Zfhx3 Rnase4 Tnni2 Pycard Slc15a3 Zp3 Klhl22
Rps6ka2 Uros Plxna3 Ly86 Them6 Sult1a1 Tlr4 Rab20 Dnajb2 Nol12 Lgals1 Syne4 Slc37a2 Mical1 Npepl1 Pilrb2 Slc26a6 Kifc2 Pax8 Rpp21 Myo7a Elf4 Gab3 Mbd6 Sema4a
Psap Mvb12a Tnk2 Clec11a Rgl2 Bcap31 Noxa1 Serpinf2 Hexb Cd300lf Selenoo Cyp2s1 Kcnma1 Arhgef2 Lgals2 Ascc2 Sds Bmf Gas6 Rnase1 Pecam1 Rsrp1 Mfge8 Hgh1 Lair1
Acadvl Lrrc28 Mob3a P3h3 C1qtnf6 Flywch1 Pmp22 Mtss1 Homer3 Cdh23 Nudt14 Sh2d4b Plbd2 Lrsam1 Ms4a14 Igflr1 Csad Pop5 Zbtb40 Alox5 Cd300ld4 Pla2g15 Rgs12 Adam15 Spata20
Pram1 Chst13 Best1 Lztr1 Trim3 Slc7a7 Tcf25 Cat Susd1 Flad1 Cd163 Trpm4 Brat1 Niban3 Zmynd10 Sdr39u1 Ttyh3 Itgb5 Tagln Cd36 Snhg11 Als2cl Nagk Ninj1 Ltc4s
Nubp1 Fam3a Tst Zgpat Plcd1 Tns1 Slc2a8 Pacsin2 Acp5

Set: Genes Up-Regulated In HDACi-9b Treated PBMCs From Friedreich Ataxia Carriers Vs Controls GSE30933
Study: GSE30933
